Gene list: AZD-7648_SNU-423
Species: Homo sapiens
Database: Harmonizome dataset Tahoe Therapeutics Tahoe 100M Perturbation Atlas
Description: AZD-7648 perturbation in SNU-423 cell line (Tahoe Therapeutics)
Set type: drug perturbation
Association: gene-drug perturbation associations by differential expression of gene following drug perturbation
Measurement: gene expression by RNA-seq

Increased expression (100):
MT2A, RPS3, HDAC9, RPS6, RPS12, LOC102724023, TAPBP, TIPARP, HIVEP2, ETS1, AKAP12, RPL37A, MYH9, IGFN1, HSP90AA1, B2M, BICC1, LDHA, BRD2, APLP2, STC2, BNIP3, RPS2, SOX9, PPP1R15A,
ZFP36L1, ARRDC3, RPS8, VEGFA, RUNX1, ITGA2, GOLGB1, NPM1, HNRNPA2B1, EIF4G2, GPC6, LAMC1, ASPH, IFIT3, CYP1B1, RPL36, RPL26, INTS6, RPS19, RPS17, NEDD4L, SPTBN1, RPL13A, TLE4, ZBTB38,
BHLHE40, SRRM2, HSPA8, SYNJ2, RND3, RACK1, RPL11, RPL14, SFTPA2, SHB, TRIM55, NFE2L2, NAP1L1, TBC1D8, ATF3, ZMIZ1, EEF1G, CALM1, HSP90AB1, ATP2B1, SERPINB2, RPL9, RPL32, EIF1, TMF1,
BNIP3L, RPL7, KYNU, TNFAIP3, RPL18, EIF3A, IFIT2, NDRG1, PCLO, RPL10A, CREB5, PDE4D, NGF, RPS10, FAM107B, IFITM3, ZSWIM6, RPS29, DSTN, NR3C1, NFE2L1, RBBP6, SP100, RPL37, IFI6

Decreased expression (100):
VIM, SOD2, NAMPT, FN1, HSPA5, FRMD4A, ZMYND8, FNDC3B, CD44, ZFAND3, FTH1, SPARC, ELL2, UBC, PGK1, CADM1, TPM4, TPT1, TMSB10, HSP90B1, IGFBP3, RPS24, RTN4, CTSD, EEF2,
P4HB, ITGB1, TANC2, DIAPH2, RBPJ, AGAP1, PDE10A, COL6A3, PTPN12, CANX, ABCA1, ERO1A, GNAS, AKT3, SLC38A1, ZNF292, IER3, KDM3A, HLA-E, P4HA1, AFF4, OGA, CLIC4, ATP13A3, KCNMA1,
HIF1A, PAPPA, DENND5A, XIAP, MARCKS, P4HA2, NT5C2, WSB1, TAOK1, FBXO11, SBF2, YWHAZ, LAMP2, PTMA, ERBIN, WDFY1, FOXO3, UGCG, RPLP1, NF1, SFRP1, POLR2A, IQCJ-SCHIP1, TMEM123, PHF21A,
RPL36A, GNB1, NPEPPS, MXI1, AHNAK, UBE2V1, KHDRBS1, UBE2E2, TUBB, ARF4, RPL23, SCD, WTAP, ADAM12, SPAG9, ARPC2, DLG1, LCORL, IGF2R, ACSL4, MAP4, COL1A1, ZCCHC7, GAPDH, KPNB1
